Gene set: PLPP6
Species: Homo sapiens
Database: Harmonizome dataset CM4AI KOLF21J CRISPRi Gene Perturbation Atlas
Description: phospholipid phosphatase 6 (NCBI Entrez Gene Database, 403313)
Set type: gene perturbation
Association: gene-gene perturbation associations by differential expression of gene A following perturbation of gene B
Measurement: gene expression by RNA-seq

Increased expression (243):
CORO6, CNGB1, PKP1, TAF9B, CLNK, GATA1, CACNA2D4, AHSG, MOGAT3, CARNS1, DAND5, LONRF3, P2RY8, BTBD19, DYTN, CFI, ENDOU, EBF2, SLC5A8, PASD1, CCNB3, GPX2, KRT20, SERPINE1, TOMM20L,
TNFSF15, PCDHGB3, SPATA31G1, CELA3B, TMEM176A, CX3CL1, NANOS3, SLC46A3, KNG1, SLC28A2, RRAD, PHYHIPL, CX3CR1, ANKK1, ATOH7, TAS2R13, MAS1, MYO1A, TSHZ1, SPACA3, OR51L1, TNS4, LILRB3, SLC30A2, ASPA,
TNFSF18, TRIM73, NRROS, ADAMTSL5, GNAT1, RPL3L, MYL3, DRC5, ASB4, ST6GALNAC6, KL, LTF, NPIPB8, GDF6, GPR85, ZAR1L, UTS2, SMPX, MYH1, PNLIPRP1, C19orf85, GREP1, MYMK, GSG1L2, CFAP276,
STPG4, CBLIF, YIPF7, CAPN9, RGS22, GLIPR1L2, MEP1A, MS4A6E, TPBGL, COX4I2, RNF17, AGTR1, ALB, ASB15, SLC6A2, MCEMP1, CES3, OR2A25, ARMS2, C1QL3, MIA, OR11A1, GOLGA7B, OR2AT4, OR51B5,
MAGEB1, PTPRH, CDH5, IGF2, SLC13A2, QRFP, LRRC25, RUFY4, ANKRD33, C5AR2, DDX4, WNT10B, MT1A, OR56B4, RERGL, CHAD, CD8B, ATP6V0D2, TTC29, TMPRSS13, EDN2, DYDC1, CCL19, SLC4A1, GFRAL,
KLK3, PCDHGA2, CGB7, ALDH3B2, WFDC9, MKRN3, NOX1, CXCR2, HIGD2B, KCNS1, KLHL6, CEBPE, SH2D1B, TGM7, AMDHD1, STOML3, KCNK13, ART1, CACNG3, ASCL1, SIDT1, GPRC5D, BANF2, CFP, OPN1LW,
ITGAD, KCNK15, NEUROD2, SLC36A2, FGF8, OTOL1, TWIST1, CD33, SOX30, PF4V1, CRTAM, TMEM52B, MAPK15, NPY, LGALS7B, XK, NCBP1, AMBP, MROH6, TRAPPC5, PNRC1, LHPP, PRKCZ, GCNT2, AK7,
ZBTB42, FOXL2, STK39, H2BC26, DCUN1D5, KLF10, NRDC, CRACR2B, NAV1, TADA2A, TAS2R19, ME2, PDSS2, CSE1L, TAFAZZIN, GALR2, ARID4A, RHBDL3, BLTP2, ACE, ITGA5, SLC22A9, NDUFA2, RPTOR, USP14,
AHRR, PAPPA, MTX3, CCDC88C, BAZ2B, CACNG6, CDYL, RPL27, HELZ, TMEM40, SAMD15, THEM6, ANXA1, MST1R, CLIC5, TENT5D, LKAAEAR1, HCLS1, PSMB2, SNAP23, IRAK2, KLRG2, ZKSCAN8, SETD1B, TJP1,
AP1M1, ZDHHC8, NRARP, ZNF652, LARP1, ZNF354A, FILIP1L, PGAP2, SLC7A11, PRAG1, DRAP1, CDC5L, BNIP3, CFAP91, PSMB4, RNF2, HELB, TUBGCP5

Decreased expression (88):
- SPATA16 (spermatogenesis associated 16)
- MZB1 (marginal zone B and B1 cell specific protein)
- UTP23 (UTP23 small subunit processome component)
- NINJ2 (ninjurin 2)
- MSMP (microseminoprotein, prostate associated)
- PDCL2 (phosducin like 2)
- LINC02762 (long independently transcribed non-coding RNA 2762)
- SLC5A1 (solute carrier family 5 member 1)
- CD19 (CD19 molecule)
- MBOAT4 (membrane bound ghrelin O-acyltransferase MBOAT4)
- HGD (homogentisate 1,2-dioxygenase)
- OR2B6 (olfactory receptor family 2 subfamily B member 6)
- SUN3 (Sad1 and UNC84 domain containing 3)
- C8orf48 (chromosome 8 open reading frame 48)
- NAT16 (N-acetyltransferase 16 (putative))
- MRC1 (mannose receptor C-type 1)
- PPP1R3G (protein phosphatase 1 regulatory subunit 3G)
- SNAI2 (snail family transcriptional repressor 2)
- NT5E (5'-nucleotidase ecto)
- ZC3H11C (zinc finger CCCH-type containing 11C)
- ARHGAP20 (Rho GTPase activating protein 20)
- MPIG6B (megakaryocyte and platelet inhibitory receptor G6b)
- AJM1 (apical junction component 1 homolog)
- DLX3 (distal-less homeobox 3)
- DUSP8 (dual specificity phosphatase 8)
- OLFML1 (olfactomedin like 1)
- GCSAM (germinal center associated signaling and motility)
- EMX1 (empty spiracles homeobox 1)
- OR56A3 (olfactory receptor family 56 subfamily A member 3)
- WEE2 (WEE2 oocyte meiosis inhibiting kinase)
- MEP1B (meprin A subunit beta)
- ERAS (ES cell expressed Ras)
- NXPE1 (neurexophilin and PC-esterase domain family member 1)
- SLC22A7 (solute carrier family 22 member 7)
- GABRA2 (gamma-aminobutyric acid type A receptor subunit alpha2)
- PLK3 (polo like kinase 3)
- CAD (carbamoyl-phosphate synthetase 2, aspartate transcarbamylase, and dihydroorotase)
- SBSPON (somatomedin B and thrombospondin type 1 domain containing)
- SCX (scleraxis bHLH transcription factor)
- ZBTB24 (zinc finger and BTB domain containing 24)
- HRC (histidine rich calcium binding protein)
- DKKL1 (dickkopf like acrosomal protein 1)
- ARHGEF26 (Rho guanine nucleotide exchange factor 26)
- DPEP1 (dipeptidase 1)
- BUB1B (BUB1 mitotic checkpoint serine/threonine kinase B)
- STAB2 (stabilin 2)
- GRB10 (growth factor receptor bound protein 10)
- TBC1D10B (TBC1 domain family member 10B)
- SLCO4C1 (solute carrier organic anion transporter family member 4C1)
- CYFIP2 (cytoplasmic FMR1 interacting protein 2)
- GIPC1 (GIPC PDZ domain containing family member 1)
- SLC44A2 (solute carrier family 44 member 2 (CTL2 blood group))
- PLSCR4 (phospholipid scramblase 4)
- COL6A6 (collagen type VI alpha 6 chain)
- NBPF14 (NBPF member 14)
- C22orf15 (chromosome 22 open reading frame 15)
- SCN2A (sodium voltage-gated channel alpha subunit 2)
- DHX37 (DEAH-box helicase 37)
- THRA (thyroid hormone receptor alpha)
- CCDC97 (coiled-coil domain containing 97)
- FDXR (ferredoxin reductase)
- ABCC6 (ATP binding cassette subfamily C member 6)
- M6PR (mannose-6-phosphate receptor, cation dependent)
- COX7A1 (cytochrome c oxidase subunit 7A1)
- VWF (von Willebrand factor)
- DPEP3 (dipeptidase 3)
- DYNC2I1 (dynein 2 intermediate chain 1)
- DECR2 (2,4-dienoyl-CoA reductase 2)
- NAA15 (N-alpha-acetyltransferase 15, NatA auxiliary subunit)
- PCDH19 (protocadherin 19)
- DPP9 (dipeptidyl peptidase 9)
- YTHDC2 (YTH N6-methyladenosine RNA binding protein C2)
- GRIK4 (glutamate ionotropic receptor kainate type subunit 4)
- RNASE1 (ribonuclease A family member 1, pancreatic)
- TNFSF4 (TNF superfamily member 4)
- SLC22A4 (solute carrier family 22 member 4)
- TMEM190 (transmembrane protein 190)
- C2 (complement C2)
- ZNF777 (zinc finger protein 777)
- RGPD5 (RANBP2 like and GRIP domain containing 5)
- ALPK1 (alpha kinase 1)
- SSUH2 (ssu-2 homolog)
- TNFRSF10C (TNF receptor superfamily member 10c)
- ZNF215 (zinc finger protein 215)
- SPN (sialophorin)
- DPH7 (diphthamide biosynthesis 7)
- AHR (aryl hydrocarbon receptor)
- UBASH3B (ubiquitin associated and SH3 domain containing B)
